Organism: Homo sapiens
Source: Harmonizome dataset NIBR DRUG-seq U2OS MoA Box Gene Expression Profiles
Set type: drug perturbation
Association: gene-drug perturbation associations by differential expression of gene following drug perturbation
Measurement: gene expression by RNA-seq

Increased expression (3):
MYL6, DDTL, RPL18A

Decreased expression (3):
KMT5A, EIF3I, PEX11B

Gene list: BB-37-LS05_0.1uM
Dose=0.1uM, Gaboxadol, GABA(A) Receptor Partial Agonists;Selective GABAA-delta agonist targeting GABRA1, GABRA2, GABRA3, GABRA4, GABRA5, GABRA6 (Novartis, 3448)
Link: https://pubchem.ncbi.nlm.nih.gov/compound/3448
